Organism: Homo sapiens
Source: Enrichr library LINCS L1000 Chem Pert
Set type: genes differentially expressed after treatment with a drug or compound
Resource: https://clue.io/

Up-regulated or higher (128):
- ABI2 (abl interactor 2)
- ABR (ABR activator of RhoGEF and GTPase)
- ACAA2 (acetyl-CoA acyltransferase 2)
- ACO2 (aconitase 2)
- ADAMTS7 (ADAM metallopeptidase with thrombospondin type 1 motif 7)
- ADCYAP1 (adenylate cyclase activating polypeptide 1)
- ADH5 (alcohol dehydrogenase 5 (class III), chi polypeptide)
- AHCYL2 (adenosylhomocysteinase like 2)
- AICDA (activation induced cytidine deaminase)
- ALOX5AP (arachidonate 5-lipoxygenase activating protein)
- ANKRA2 (ankyrin repeat family A member 2)
- APOE (apolipoprotein E)
- ARHGAP28 (Rho GTPase activating protein 28)
- ASRGL1 (asparaginase and isoaspartyl peptidase 1)
- ATF4 (activating transcription factor 4)
- ATP6V0A1 (ATPase H+ transporting V0 subunit a1)
- AURKA (aurora kinase A)
- AURKB (aurora kinase B)
- BABAM2 (BRISC and BRCA1 A complex member 2)
- BAIAP2 (BAR/IMD domain containing adaptor protein 2)
- BCL7C (BAF chromatin remodeling complex subunit BCL7C)
- C1orf116 (chromosome 1 open reading frame 116)
- C1QA (complement C1q A chain)
- C1QB (complement C1q B chain)
- C2CD5 (C2 calcium dependent domain containing 5)
- C2orf72 (chromosome 2 open reading frame 72)
- CA12 (carbonic anhydrase 12)
- CA3 (carbonic anhydrase 3)
- CACNB2 (calcium voltage-gated channel auxiliary subunit beta 2)
- CACTIN (cactin, spliceosome C complex subunit)
- CACYBP (calcyclin binding protein)
- CALU (calumenin)
- CAPG (capping actin protein, gelsolin like)
- CAPN10 (calpain 10)
- CCDC22 (CCC complex scaffolding subunit CCDC22)
- CCL8 (C-C motif chemokine ligand 8)
- CCND2 (cyclin D2)
- CD8B (CD8 subunit beta)
- CEP104 (centrosomal protein 104)
- CEP68 (centrosomal protein 68)
- CFH (complement factor H)
- CHRDL1 (chordin like 1)
- CIZ1 (CDKN1A interacting zinc finger protein 1)
- CLCN7 (Cl-/H+ antiporter 7)
- CLPX (caseinolytic mitochondrial matrix peptidase chaperone subunit X)
- CLTA (clathrin light chain A)
- CLU (clusterin)
- CNTNAP2 (contactin associated protein 2)
- COL1A1 (collagen type I alpha 1 chain)
- COPS7B (COP9 signalosome subunit 7B)
- COPS8 (COP9 signalosome subunit 8)
- COPZ1 (coat protein complex I subunit zeta 1)
- COPZ2 (coat protein complex I subunit zeta 2)
- CRISP1 (cysteine rich secretory protein 1)
- CSF2RA (colony stimulating factor 2 receptor subunit alpha)
- CSGALNACT2 (chondroitin sulfate N-acetylgalactosaminyltransferase 2)
- CUL4A (cullin 4A)
- CUL4B (cullin 4B)
- DCLK1 (doublecortin like kinase 1)
- DCPH1 (damage control phosphatase 1)
- DLGAP2 (DLG associated protein 2)
- DPM2 (dolichyl-phosphate mannosyltransferase subunit 2, regulatory)
- DSG2 (desmoglein 2)
- DYRK2 (dual specificity tyrosine phosphorylation regulated kinase 2)
- DYSF (dysferlin)
- EDEM3 (ER degradation enhancing alpha-mannosidase like protein 3)
- EI24 (EI24 autophagy associated transmembrane protein)
- ELF5 (E74 like ETS transcription factor 5)
- ENDOU (endonuclease, poly(U) specific)
- ENSA (endosulfine alpha)
- EPOR (erythropoietin receptor)
- EPS8L1 (EPS8 signaling adaptor L1)
- ERG28 (ergosterol biosynthesis 28 homolog)
- ETV2 (ETS variant transcription factor 2)
- FAM174C (family with sequence similarity 174 member C)
- FERMT2 (FERM domain containing kindlin 2)
- FOXC2 (forkhead box C2)
- GCLC (glutamate-cysteine ligase catalytic subunit)
- GMDS (GDP-mannose 4,6-dehydratase)
- GPC1 (glypican 1)
- GZMH (granzyme H)
- H2BC4 (H2B clustered histone 4)
- HESX1 (HESX homeobox 1)
- HMOX1 (heme oxygenase 1)
- HNRNPH2 (heterogeneous nuclear ribonucleoprotein H2)
- HTR5A (5-hydroxytryptamine receptor 5A)
- INF2 (inverted formin 2)
- INKA2 (inka box actin regulator 2)
- ITGB5 (integrin subunit beta 5)
- KAT8 (lysine acetyltransferase 8)
- KCNK1 (potassium two pore domain channel subfamily K member 1)
- KLF9 (KLF transcription factor 9)
- KRT38 (keratin 38)
- LAMP2 (lysosome associated membrane protein 2)
- MFF (mitochondrial fission factor)
- MIA2 (MIA SH3 domain ER export factor 2)
- MTHFD2 (methylenetetrahydrofolate dehydrogenase (NADP+ dependent) 2, methenyltetrahydrofolate cyclohydrolase)
- NAXD (NAD(P)HX dehydratase)
- NOTCH1 (notch receptor 1)
- NOX4 (NADPH oxidase 4)
- NOX5 (NADPH oxidase 5)
- NR4A3 (nuclear receptor subfamily 4 group A member 3)
- ODR4 (odr-4 GPCR localization factor homolog)
- P4HA2 (prolyl 4-hydroxylase subunit alpha 2)
- PKP3 (plakophilin 3)
- PPBP (pro-platelet basic protein)
- RAD50 (RAD50 double strand break repair protein)
- RASL12 (RAS like family 12)
- RBM10 (RNA binding motif protein 10)
- RETREG2 (reticulophagy regulator family member 2)
- SKP1 (S-phase kinase associated protein 1)
- SMC1A (structural maintenance of chromosomes 1A)
- STUM (stum, mechanosensory transduction mediator homolog)
- SZRD1 (SUZ RNA binding domain containing 1)
- TAF1A (TATA-box binding protein associated factor, RNA polymerase I subunit A)
- TAF4 (TATA-box binding protein associated factor 4)
- TBC1D9B (TBC1 domain family member 9B)
- THEMIS2 (thymocyte selection associated family member 2)
- TJAP1 (tight junction associated protein 1)
- TRIM13 (tripartite motif containing 13)
- VCAM1 (vascular cell adhesion molecule 1)
- VWA7 (von Willebrand factor A domain containing 7)
- WSB1 (WD repeat and SOCS box containing 1)
- WWC2 (WW and C2 domain containing 2)
- XK (X-linked Kx blood group antigen, Kell and VPS13A binding protein)
- ZNF407 (zinc finger protein 407)
- ZXDB (zinc finger X-linked duplicated B)
- ZXDC (ZXD family zinc finger C)

Down-regulated or lower (84):
TMEM242, SMNDC1, ZNF839, EEF1A1, TOP2A, CPE, SPINK2, GIP, GNPDA1, DPY19L2P2, HLA-DRA, EPB41L2, SLC3A2, CAPN2, PCM1, UBE3C, CPNE6, CYP1A1, ALX3, NET1, CCDC25, JADE2, ARF1, MRPL19, GATA3,
MACF1, SNHG20, PTPRK, KNOP1, SSTR3, PLXNA1, DRC4, ITGA2B, LOC100499177, PRR15L, GAD1, APOOL, FEV, CAD, GGA1, DHRS2, CDC27, EPHX2, PIK3C3, ARHGAP15, CLDN7, SIKE1, ABHD2, ERC2, ALMS1,
BICD2, CLK4, ABCD3, ATP6V1D, ADCY2, SMYD3, IDS, DPP6, CDK6, GINS1, EXTL1, HOXA10, RPL18, ST7, NTRK2, DOCK9, FGA, KDSR, IER3, SLC22A1, NRAS, XBP1, FBN1, FKBP4, BLK,
ATXN7L1, GABPB1, RFX5, SHLD2, CCL5, CAST, BCR, INTS15, ASF1B

Gene set: CPC006 U937 6H-bi 2536-10.0
